CPC006 HA1E 6H-pp-110-22.2
Homo sapiens, Enrichr library LINCS L1000 Chem Pert

Set type: genes differentially expressed after treatment with a drug or compound
Resource: https://clue.io/

Up-regulated or higher (74):
ADCY3, AFF1, ANAPC5, APRT, ARHGAP6, ASAH1, ATP2A3, AURKA, BET1, BTF3P11, C2CD2L, C6orf62, CALCRL, CAPN1, CAPN10, CCKBR, CCT6A, CD33, CLEC4A, COQ8A, CUL5, CYP2A7P1, CYTH1, DCAF11, DDR2,
DLGAP2, EDA, EHD2, ERG28, FBXO9, FUS, GABBR2, GET1, GPC4, GRIK1, GUF1, HERC5, HHLA1, HIGD2A, HK1, IL22RA1, INTS9, ITCH, ITGB3, KIF15, LDLRAP1, LOXL1, MAP2K2, MCOLN1, MEIS3P1,
MTMR7, NBR1, NCR1, NCR3, NPAS1, NPHP4, NR1H2, NR2F6, NRXN3, P2RY2, PKP3, PMPCA, PNLIPRP2, PPFIBP2, PPIA, PRMT8, PRNP, PSMA7, RARB, ST3GAL6, TBC1D31, TCF12, TCTA, UBR5

Down-regulated or lower (111):
AAGAB ABCA5 ABCA6 ACAT2 ADAMTS7 AHNAK AKR1B1 ANKRA2 ANKRD36BP2 ANXA11 AP1M2 APBB2 APC2 APOO ARHGAP25 ARHGAP28 ARID5B ARL4D ASIC2 ASMTL-AS1 ATP2C1 ATP5MJ BBS4 BCAT1 BCLAF1
BCR BLZF1 BNC2 BTN2A2 C11orf71 C2 CA12 CACNA1I CALML5 CALU CARMIL1 CCDC59 CCL18 CCL5 CCR9 CD6 CD84 CD8B CDC14B CDC40 CDK17 CEP131 CEP97 CFLAR CHI3L1
CHMP1B CHMP6 CLDN7 CLEC7A CNPY2 CYLD DCAF7 DCHS1 DENND3 DNAI2 DNAJC4 DNAL4 DPYSL3 DRAM1 DSCC1 EED EHMT1 EIF2B2 EIF4E2 EIF5A ESRRA FAM149B1 FGF5 FTCD GAPDH
GATA3 GBP1 GTF2E2 GTSE1 GYG2 GYPA HCN2 HEBP1 HFE HLA-B HLA-DMA HNRNPAB HOMER2 INSIG1 JPT2 KLHL21 LAMA3 LAMP5 LDB3 LHCGR LINC01565 MELK MLN NUSAP1 OPLAH
P4HTM PLEKHM1 PRCP PSMD9 PTK2B SATB1 SH3BP5 XBP1 YJU2 ZNF443 ZNF586
